Set: Atf2 KO mouse GSE9328 sample 2544
Species: Mus musculus
Database: Enrichr library Gene Perturbations from GEO
Study: GSE9328
Set type: genes differentially expressed after knockdown, knockout, mutation or overexpression of the named gene
Resource: http://www.ncbi.nlm.nih.gov/geo/

Up-regulated or higher (203):
4732465J04Rik, 6030499A19RIK, Aatf, Abcc3, Acer1, Acer2, Acp7, AI118078, Aif1l, Akt1s1, Alad, Alas2, Aldh16a1, Aldh2, Alox12, Alox8, Anapc13, Ang, Apoc1, Arhgap32, Arl14epl, Asb2, Ascc1, Atp10d, B230354O11Rik,
B3gnt8, Bcl9l, Bfsp1, Bglap3, C230096K16Rik, Calca, Calcb, Calm4, Calml3, Capn15, Casp14, Ccl11, Ccl4, Ccl9, Cd55, Cds1, Cenpv, Cfl1, Chac1, Chi3l1, Chil3, Chil4, Cited4, Cldn3, Cluh,
Cntn1, Crnn, Csrp1, Ctnnbip1, Cyba, Dapl1, Ddit4l, Defb3, Dlx3, Dnmt3l, Gpt, Dpp3, Enpp5, Entpd3, Ergic1, Etv4, F10, Fah, Fam193b, Fam25a, Fbp2, Fbxw9, Fcgrt, Fetub, Fndc10,
Fscn1, Gal3st1, Galnt6, Gas6, Gdpd3, Git1, Gm10021, Gm9956, Gpaa1, Gpr107, Grb2, Gsdma, Gsta3, Guca1a, H19, H1f2, H2ac11, H2ax, Haus1, Hba-a1, Hbb-b2, Hexa, Homer3, Hoxc8, Hoxc9,
Hrnr, Ifitm10, Ifitm6, Igf2, Igfbp4, Il1r2, Il20rb, Insl6, Isl1, Itga6, Krt10, Krt15, Krt4, Krt42, Krt84, Lamtor4, Laptm5, Lce1a2, Lce1b, Lce1c, Lce1d, Lce1g, Lce1h, Lce1i, Lce1l,
Lce1m, Lgals3, Lrrc8d, Ltb4r1, Ltf, Mafg, Matcap2, Mrm3, Mt4, Psap, Mtres1, Mycl, Ndufaf1, Ndufb10, Necap2, Nfix, Nmu, Notch3, Otop3, Padi1, Pdrg1, Pf4, Pisd-ps3, Pitx1, Prmt1,
Prrc2a, Prxl2a, Prxl2b, Psmb9, Purb, Rab27a, Rcc1, Retnlg, Retreg1, Rnase2b, Rpl22, Rrp12, S100a3, Saa3, Scnn1b, Sdr16c5, Serpina12, Serpinb12, Sesn1, Setd1a, Ski, Slc16a11, Slc1a4, Slc25a28, Slc27a3,
Slc2a3, Slc30a1, Slc35e3, Slc6a8, Slc7a5, Slurp1, Smpd3, Spint1, Sprr2b, Sprr2k, Stfa2, Tbl3, Me1, Tent5b, Tfcp2l1, Thoc3, Tmem86a, Tspan7, Ube2e2, Ube2m, Ugt1a7c, Uqcrc1, Usp20, Vat1, Vegfd,
Vps37c, Wfdc21, Zeb1os1

Down-regulated or lower (397):
Timm8b, Mrps26, Pgap2, Pbp2, Dnajc24, Ube2v1, Adi1, Rdh12, Cpe, Fcer1g, Caprin1, Aqp5, Etfa, Ckap2l, Ceacam1, Nckap1, Ranbp9, Aim2, Gpi1, Arl6ip5, Kdelr2, H2-T23, Rybp, Ppdpf, Prdx3,
Il13ra1, Nudc, Nsdhl, Wipi1, Rpl6, Htra1, Lratd1, Aldh1a3, Gde1, Elovl1, Egln1, Ptprf, Tgfa, Nfe2l2, Gsdmc, Saraf, Serinc2, Psmc2, Tmed2, Tmprss4, Il36b, Rab38, Ywhaq, Ctsc, Stap2,
Ppcs, Polr2d, Pmm2, Gjb3, Ap3b1, Mrps33, Pigt, Smpd1, Nt5dc2, Cdc20, Tspan9, Mmp10, Foxc2, Parl, Eps8, H2-Aa, Nppb, Pdpn, Prl2c2, Mdh1, Psmd13, Sae1, Nt5e, Dnase1l2, Prl2c3,
Trappc4, Emp3, 1810009A15Rik, Herpud1, Cops7a, Mal, Ppic, Inhbb, F3, Dhrs7, Spcs1, Sdc1, Serpinh1, Cdc16, Lima1, Klk11, Cidea, Napa, Hnrnpa2b1, Plin2, Pdzd11, Tsc22d1, Sqor, Emp1, Asns,
Tmem126a, Rars1, Ckap2, Pigu, Gid8, Shisa5, Mgst1, Tox4, Rps3, Slc66a3, Top1, Plek2, Pdia4, Tmem9b, Smu1, Plpbp, Vamp8, Hacd2, Snx9, Rbbp7, Hoxa5, Tmem242, Epha1, Ppp4r1, Fstl1,
Ruvbl1, Bmal2, S100a11, Krt27, Dynll1, Pnrc2, Il1a, Pcsk6, Ercc1, Sox2, Ergic3, Pea15a, Ly6c1, Eif5a, Khdrbs1, Rras2, Ppm1a, Hnrnph1, Abcf2, Ly6d, Srm, Cct3, Sumo2, Twf1, Suclg1,
Gpx1, Mrpl53, Hadhb, Rpl22l1, Hspd1, Bola3, Spc25, Tspan3, Mrps25, Coro1b, Ccndbp1, Atp6v0d1, Tmpo, Nudt5, Snx5, Birc5, Naa10, Atf4, Atic, Cav2, Mmp9, Ybx3, BC005537, Fam20a, Tmed9,
Lum, Cmas, Sult2b1, Chmp2a, Ufsp2, Cnn2, Rab6a, Psma1, Snx3, Myh4, Psma7, Tram1, Capzb, Krt23, Rnasek, Nxt1, Pcbp1, Cnep1r1, Eef2, Thoc7, Csde1, Capns1, Hsdl1, 2300002M23Rik, Rab1b,
Taf10, Drg1, Arg1, Il24, Dsc3, Ddost, Krt34, Eif3h, Clk1, Tubb5, Wdr73, Cttn, Atp6v0c, Tra2b, Mettl9, Sav1, Actr10, Ndufs2, Sdf2, Mif, Sfn, Nhp2, Gstp1, Cd9, Lpcat3,
Idh3g, Lypd5, Fth1, Acadm, Hsp90ab1, Ncbp2, Pcyt2, Actn4, Rnf4, Hexb, Serpinb1a, Xdh, Selenof, Erg28, Baz1a, Ints13, Snrpa, Lce3b, Vamp5, Fus, Gpr87, Krt79, Ceacam2, Tjp2, Hnrnpk,
Septin8, Eif3b, Anxa1, Ccng2, Barx2, Adk, Rnf11, Krt6a, Ppp1ca, Col1a1, Ift70b, Sumo1, Sncg, Uqcc6, Trex2, Ivl, Sqle, Fam50a, Tnfrsf22, Crtap, Pfn1, Eif5, Sh3kbp1, Arpc5, Gramd2b,
Rhod, Btg1, Alg8, Epha2, Prelp, Tpm3, Prss35, Wbp11, Snx2, Eif3c, Emd, Ubb, Rbm3, Vmp1, Dstn, Klk14, Aqp3, Rbms1, S100a7a, Scel, Enpp1, Tmigd1, Mat2a, Sec23ip, Gjb2,
Arf5, Col5a1, Dctn3, Cd44, Rbck1, Rpl7a, Gale, Sparc, Cers2, Mrpl10, Prkrip1, Cdk4, Eif4g2, Sprr1a, Fermt1, Gng12, Sdcbp2, Prl2c4, Cct2, Emc4, Pim1, Zdhhc13, Psme2, Sack1a, Bod1,
Ppm1g, Gdi1, Capn2, Rsl24d1, Serpinb2, Cse1l, Nop56, Rab7, Psat1, Idh1, Mboat1, Ube2q2, C1qbp, Gnb1, H2bc15, Sprr3, Nubp2, Arpc1a, Gstk1, Lamc2, Tnfrsf12a, Dynlt1b, Pak2, Uck2, Mmadhc,
Mlf2, Dars1, Mrpl18, H2bc7, Klhl9, Naca, Pgam1, Nop2, Uqcrb, Picalm, Acaa2, Yeats4, Gtf3a, Emc3, Stx18, Acta1, Blnk, Eif2b1, Abcf1, Tbrg1, Mab21l4, Klk10, Diaph1, Fkbp2, Tcp1,
Ddx47, Fam110c, Ppp2r1a, Pofut2, Ap1s1, Mtch2, Srsf5, Arl3, Adnp, Ephx3, Psmb7, Tmed3, Hprt1, Nip7, Grhl3, Nudt4, Med21, Pthlh, Tmem50a, Myl12b, Dsg3, Tmprss11a
